Silenced gene: DNAJA3
Species: Homo sapiens
Database: CM4AI KOLF21J CRISPRi Gene Perturbation Atlas, Harmonizome

Up-regulated genes (259):
LGALS9, BNC1, PEX3, TIMD4, OR56A1, MC1R, AQP3, ZNF385C, ADRA1A, ZFAND3, CSAG3, ARHGAP27, SAPCD1, TP53, DDX19A, TFEB, TMT1B, ZNHIT2, GRM2, LMOD1, FCGR2A, ACTG2, TTC29, ANKRD44, PCDHGA7,
LYPD1, DEFB131B, COL19A1, PCGF6, TAF6L, LRRC55, TCF21, FRMPD1, PGF, GLRA1, BANF2, BCORL1, TRIM38, FAM194C, ISM2, MAP3K7CL, THG1L, ENTPD3, DARS2, COL6A3, DRICH1, PPBP, IL40, ITGB4, GRIN3B,
NR1I3, CHST4, MGP, RBM46, BTLA, SP140, GPC1, VSIG10L, EVPLL, ZCCHC18, SPMIP8, RHBDL1, RPL38, PCDHA3, PLB1, IFT88, ITPKC, MXRA5, DNAAF6, ATP13A4, FGF22, PP2D1, TMEM17, SYT15, DCAF12L2,
SLC1A2, CD1C, PDCL2, RNF112, WNK4, GRAP, MEIG1, KLHL34, LIMS2, SPINT4, PEBP4, REEP6, IL10RB, TNNI3K, TM6SF2, HSPB6, SNAPC1, TRRAP, SMTNL2, GSK3B, MBOAT4, SIAH3, NCF2, NBPF14, CPSF4L,
CHTF8, BCL2L11, EVI2A, MFAP5, MGAM, FLRT3, PROK2, ASMT, GABRB2, MMRN2, ADORA2A, AGBL1, NUDT8, PATL2, MSX1, CLASP1, SLC30A4, COMMD8, TRIM75, ABCG4, IL11, STK26, EPCIP, LRRIQ3, LTBP2,
COL8A2, LIMK2, PRRT4, ZNF764, FUT4, TAMM41, HEY1, ZNF586, TP73, CIROZ, C16orf54, ASB12, CTF1, NEUROD4, TRIM54, ANAPC4, FAM161B, FXYD2, TP63, C2CD2L, OTUD7A, PSCA, LAMA4, SCIMP, GIP,
MMD2, B3GALNT2, DRC7, MEF2B, TFAP2E, ODAD1, OR10AG1, ZPBP, SLC24A4, CST6, FKBP6, PPP2R3A, C1orf116, NXN, C2CD4D, ACTR3C, GRAPL, POLQ, MTSS2, SNX10, ITIH4, KIAA0753, CRH, HSD17B1, IGFBP7,
ZNF492, GUCY2D, IQSEC3, NAT2, TBX10, SLC25A23, SPHK1, DRP2, SV2B, PSORS1C2, NQO1, NEURL2, NMUR1, XKRX, SBSN, S1PR5, POMC, KCNK15, ZNF570, PDGFRL, H2BC1, CABP4, FABP12, ADGRD2, C22orf42,
TRPM2, OR3A1, LRRC10B, PRRG3, ZNF284, TPBGL, CROCC2, ADGRE1, NBPF20, DIABLO, ZNF771, CPHXL, AURKC, ADAM11, PACRG, CDKN2D, PDGFB, LRG1, PTP4A1, GDF5, TRIM50, GRHL3, ADGB, C8orf48, CAMK1G,
TTC9C, MRPL23, RASGRP4, CPNE6, COMMD6, CD70, VWC2L, TMEM74B, SIGLEC15, ZNF441, VCX3A, BRICD5, SULT1C2, NUTM2G, NPIPA9, EBF3, SYCP2, PADI1, CREB3L3, CLNK, EDN1, NAGPA, TPH2, ADAM12, ALLC,
A1CF, ITGA11, EHD2, CREG2, METTL25B, IPCEF1, RNF144A, TMEM233, LMOD3
